Gene set: Irs1 KO mouse GSE2556 sample 330
Species: Mus musculus
Database: Enrichr library Gene Perturbations from GEO
Study: GSE2556
Set type: genes differentially expressed after knockdown, knockout, mutation or overexpression of the named gene
Resource: http://www.ncbi.nlm.nih.gov/geo/

Up-regulated or higher (358):
Erdr1x, Tle5, Fscn1, Dap, 6430706D22Rik, Glrx3, Mlf2, Get3, Igfbp6, Atp6v0c, Igsf10, Adrm1, Ndufv1, Ssrp1, Polr2a, Rpl22l1, Ubtf, Pabpc1, Adprh, Thy1, Mcrip1, Timp1, Anapc5, F2r, Snrpb,
Nherf1, U2af2, Hcfc1r1, Spg21, Gsto1, Psmb2, Trp53, Pcyt2, Atp5mk, Sft2d1, Lrrc59, Zic1, Tpi1, Selenof, Efnb2, Taf10, Pkm, Mrpl45, Ndufa7, Capns1, Sparc, Arf1, Wls, Htra1, Ctsl,
En1, Marveld1, Crip1, Cks1b, Stxbp1, Ube2l3, Taf9-ps, Eif1, Krtcap2, Tpm4, Prdx1, Strap, Srsf2, Fdps, Rela, Gdi2, Psph, Pgam1, Atp5po, Ywhag, Gars1, Lxn, H2az2, Dbnl, Gnai2,
Tpm1, Nr2f1, Eef1d, Tuba1c, Lgals1, Rpl13a, Psma3, Ndufs6, Reep5, Polr2f, Hspa9, Mrps14, Gstp1, Kmt5a, Cacnb3, Basp1, Rps10, Gsn, Cox6a1, Grk6, Pcbp2, Srebf1, Atox1, Ap2a2, Vmp1,
Sgta, Sgk1, Uck2, Txndc5, Fkbp8, Hint1, Ociad1, Uqcrc2, Dnaja1, Ctps1, Eif3l, Scd2, Actg1, Col1a1, Rbp1, Vps29, Iars1, Txn1, Dbi, Aamp, Nupr1, Slc7a5, Ppp4c, Plac8, Bckdk,
Rtn3, Uchl1, Sec13, Trib3, Rpl19, Grina, Slc1a4, Cdkn1c, Elob, Snu13, Dscaml1, Atp6v1g1, H2az1, Cd24a, Sdc2, Slc3a2, Rps5, Gm6570, Rps11, Nomo1, Ptov1, Snrpd2, Ube2s, Psmb7, Rpl18,
Cdkn2b, Rpsa-ps10, Tmem165, Hsp90ab1, Tubb6, Maf1, Kif22, Srst, Cdk4, Polr2g, Ruvbl2, Gng5, H1f10, Apex1, Igf2, Col5a2, Creb3l1, Rac1, Cstb, Eif3k, Fkbp1a, Cops6, Igfbp2, Atf4, Asah1,
Tuba1b, Gabarap, Calm2, Id3, Snrnp25, Cnn2, Snx9, Acly, Anxa1, Pttg1ip, Tubb2a, Atp1a1, Ddb1, Mt2, Cttn, Eno1b, Sumo3, Rpl8, Crlf3, Actg2, Ndn, Rpl23a, Hspe1, Rps17, Actb,
Krtap5-1, Selenoh, Tubb5, Ndufa9, Surf4, Psmb6, Sqle, Coro1c, Ndufs2, Cnn3, Psmd1, Ldha, Tgfb1i1, Puf60, Cdc37, Rpl37, Bri3, Slc61a1, Psat1, Tmod3, Myh9, Mfge8, S100a6, Atp5f1c, Crabp1,
Fdft1, Asap1, Calm3, Hgs, Glipr2, Eif3g, Eif3d, Cltc, Ndufb8, Anp32b, Mfap2, Ppia, Asns, Ctsd, Wdr83os, Mgp, Pdap1, Vps72, Rtn4, Sdhc, Spats2, Trim28, Anapc11, Dctn5, Col8a1,
Cyba, Eif4a3, Cbfb, Ahcy, Aco2, Gapdh, Ccn4, Gm11353, Phldb2, Tmem97, Jpt1, Eif3c, Actr3, Laptm4b, Ptgis, Slc6a9, Gps1, Ran, Ccn3, Scx, Snx3, Brk1, Morf4l1, Psmb3, Gas5,
Cyb5r3, Copa, Uqcc2, Dpf2, Tmsb10, Inpp4a, Idi1, Myl12a, Emp3, Hdgf, Psma2, Aars1, Myadm, Myl12b, Gm10845, Kctd10, Ptms, Mdh2, Septin7, Dynll1, Arhgdia, Plk2, Retreg1, Cdsn, Dlk1,
H19, Rpl28, Bscl2, Prkcsh, Spp1, Smdt1, Eif6, Csrp2, Cyc1, Tagln, Mbtps1, Timm17b, Serpinh1, Tagln2, Mthfd2, Med27, Ranbp1, B4galt2, Arl6ip1, Cfl1, Tspan4, Rfc2, Map1lc3a, Uqcrq, Anxa6,
Anxa2, Npdc1, Calm1, Arpc2, Emp1, Prr13, Pigs, Eef2, Rack1, Banf1, Higd2a, Anxa5, Uqcrc1, Ppib, Acta2, Twist2, Ywhaz, Alyref, Fads1, Tmem223, Grb2, Mbd3, Ccnb2, Gaa, Hdlbp,
Uqcr10, Septin9, Rps16-ps2, Hmgn1, Ap2m1, Ubb, Atf5, Arhgap1

Down-regulated or lower (242):
2210419D22Rik, Abcd3, Acaa2, Acta1, Actc1, Adh1, Adm, Agt, Ahnak, Angptl2, Apod, App, Arglu1, Armcx2, Arpc3, Art3, B2m, Bgn, Btg1, C1ra, C4a, Calml4, Capn6, Cavin3, Cd164,
Cdc16, Cdkn1a, Cdkn2a, Cdkn2c, Cebpa, Col3a1, Col4a1, Col4a2, Col5a1, Col6a1, Col6a2, Col6a3, Cpe, Crlf1, Csf1, Cst3, Ctdsp2, Ctsa, Cxcl12, Cyb5a, Ddx17, Dkk3, Dstn, Dync1h1, Ebf1,
Eef1a1, Ei24, Enpp1, Ephx1, F3, Fah, Fbln2, Fbn1, Fkbp9, Fstl1, Fth1, Ftl1-ps2, Gas1, Gas2, Gas6, Gbp3, Gbp7, Gja1, Gnai3, Gpx3, Gstm1, Gstm2, Gstt1, H2-D1, H2-K1,
H2-K2, H2-Q2, H2-Q7, H2-T22, H2ac6, H2bc4, H3f3a, Hif1a, Hmox1, Hprt1, Hsd17b11, Ifi202b, Ifi204, Ifi27l2a, Ifi30, Ifi35, Ifit1, Ifit3, Ifitm3, Iigp1, Il1rn, Il6st, Irf9, Irgm2, Isg15,
Islr, Itm2b, Kdelr1, Kng1, Lamp1, Lamp2, Laptm4a, Lgals3, Lgals3bp, Lgals9, LOC100504882, Lox, Lpl, Lrp1, Lum, Ly6a, Ly6c1, Ly6e, Macf1, Maged1, Maged2, Man2a1, Marcks, Med12, Mest,
Mgst3, Mir686, Mmp14, Mrfap1, Mt1, Psap, Mxd4, Myl1, Myog, Nedd4, Nono, Npc2, Nrep, Nrp1, Nt5dc2, Ogfr, Ogn, Pcbp1, Pcolce, Pdha1, Phka2, Phlda3, Plin4, Plp2, Plpp3,
Pnp, Pnrc2, Postn, Prdx4, Prkar1a, Psmb10, Psmb8, Pten, Ptn, Ptpn1, Ptx3, Rab9, Ramp2, Rasa3, Rasa4, Rbbp7, Rbm3, Rere, Rin2, Rnase4, Rpl10, Rpl13, Rpl21, Rpl3, Rpl36,
Rpl41, Rpl5, Rpl7, Rplp0, Rplp1, Rps18-ps6, Rps2, Rps24, Rps26, Rps27rt, Rps28, Rps3a1, Rps4x, Rps6, Rps7, Rsad2, Rspo2, Rsrp1, S100a11, S100a13, S100a4, Sat1, Sec16a, Serpina3n, Sfrp2,
Sgce, Sh3bgrl, Shisa5, Slc29a1, Slc38a4, Slc66a3, Smc4, Smoc2, Snai2, Sod1, Sox4, Sp1, Sparcl1, Sptbn1, Srsf5, Stat1, Tap1, Tapbp, Tceal9, Tgtp1, Thbs1, Thbs2, Tmed3, Tmem119, Tmpo,
Tnnc1, Tnni1, Tnnt2, Tpp1, Trim25, Tsc22d1, Tspan6, Tuba1a, Uba7, Ubc, Ube2r2, Uqcrh, Usp18, Vcan, Vsnl1, Xist, Ybx1
